# BRD-K53423944_6-[4-(3-chlorophenyl)piperazin-1-yl]-3-cyclohexylpyrimidine-2,4(1H,3H)-dione_MCF7_6.0_h_10.0_um

Organism: Homo sapiens
Source: Harmonizome dataset LINCS L1000 CMAP Signatures of Differentially Expressed Genes for Small Molecules
Set type: small molecule perturbation
Association: gene-small molecule associations by differential expression of gene following small molecule perturbation
Measurement: gene expression by L1000 assay

Increased expression (61):
- 1060P11.3
- ABCC4 (ATP binding cassette subfamily C member 4 (PEL blood group))
- AGR2 (anterior gradient 2, protein disulphide isomerase family member)
- AQP1 (aquaporin 1 (Colton blood group))
- ATF3 (activating transcription factor 3)
- ATP1B1 (ATPase Na+/K+ transporting subunit beta 1)
- ATP6V1D (ATPase H+ transporting V1 subunit D)
- AUTS2 (activator of transcription and developmental regulator AUTS2)
- CCND2 (cyclin D2)
- CD52 (CD52 molecule)
- CD9 (CD9 molecule)
- CD93 (CD93 molecule)
- CKB (creatine kinase B)
- CLCA1 (chloride channel accessory 1)
- COL1A1 (collagen type I alpha 1 chain)
- COL5A2 (collagen type V alpha 2 chain)
- COL6A1 (collagen type VI alpha 1 chain)
- CXADR (CXADR cell adhesion molecule)
- DLK1 (delta like non-canonical Notch ligand 1)
- DSP (desmoplakin)
- EIF5A (eukaryotic translation initiation factor 5A)
- EMP1 (epithelial membrane protein 1)
- EPHA4 (EPH receptor A4)
- FN1 (fibronectin 1)
- FZD5 (frizzled class receptor 5)
- GLRX (glutaredoxin)
- GSN (gelsolin)
- HEBP2 (heme binding protein 2)
- HLA-F (major histocompatibility complex, class I, F)
- HLA-G (major histocompatibility complex, class I, G)
- HPSE (heparanase)
- ID4 (inhibitor of DNA binding 4)
- IGF2BP3 (insulin like growth factor 2 mRNA binding protein 3)
- IGFBP5 (insulin like growth factor binding protein 5)
- IL7R (interleukin 7 receptor)
- ITM2C (integral membrane protein 2C)
- KLF10 (KLF transcription factor 10)
- LBH (LBH regulator of Wnt signaling pathway)
- LCN2 (lipocalin 2)
- LGALS2 (galectin 2)
- MMP9 (matrix metallopeptidase 9)
- NEDD9 (neural precursor cell expressed, developmentally down-regulated 9)
- NEFH (neurofilament heavy chain)
- NR4A3 (nuclear receptor subfamily 4 group A member 3)
- PCK1 (phosphoenolpyruvate carboxykinase 1)
- PHACTR2 (phosphatase and actin regulator 2)
- PLA2G2A (phospholipase A2 group IIA)
- RASSF2 (Ras association domain family member 2)
- SCG5 (secretogranin V)
- SLC26A3 (solute carrier family 26 member 3)
- SLC2A3 (solute carrier family 2 member 3)
- SOCS2 (suppressor of cytokine signaling 2)
- SPARCL1 (SPARC like 1)
- SPON1 (spondin 1)
- SST (somatostatin)
- TDO2 (tryptophan 2,3-dioxygenase)
- TGFBI (transforming growth factor beta induced)
- TSPAN6 (tetraspanin 6)
- TXNIP (thioredoxin interacting protein)
- UCHL1 (ubiquitin C-terminal hydrolase L1)
- WT1 (WT1 transcription factor)

Decreased expression (38):
CXCL12, ZDHHC6, DEFB1, KIF14, APPBP2, CA12, EIF5, CD58, STK26, PRRC2C, KRT7, PLAC8, SPATA20, KYNU, ABCA1, YME1L1, UBR7, C2CD5, GATM, TCERG1, HPGD, NAV2, TIMM9, LYPLA1, AKAP11,
UBE3C, SLC39A6, PMS1, BST2, SRP72, FAM3C, MTA1, VPS13C, L1CAM, N4BP2L2, DKK1, GATA3, ANKRD36B
